BRD-A45349889
Homo sapiens, Harmonizome dataset LINCS L1000 CMAP Chemical Perturbation Consensus Signatures

Set type: small molecule perturbation
Association: gene-small molecule associations by differential expression of gene following small molecule perturbation
Measurement: gene expression by L1000 assay

Increased expression (222):
SPG11, FHOD3, RSF1, FBLN1, SKIC3, DPEP3, BCAT2, IL15, PLXNC1, PNOC, RUNX1T1, ADGRG1, PDZRN3, TSBP1, C14orf93, SMARCC2, CDC42EP4, ZMYM3, CAVIN3, PDGFRB, PSMB8, KCNK15, PCYOX1L, SOX15, SMAD6,
RECK, BRDT, RPA1, MYO3A, N4BP1, PTGER2, PTPRG, NSD1, CTSF, KLK2, S100A4, SLC16A5, IL26, LRP4, PSMB9, PSG3, NBL1, ADNP, SLAMF7, ROR1, SPON2, IFI16, COLEC12, VPS13B, KLK3,
GABRR1, VGLL3, PRDM5, SP140, AFDN-DT, SERPINB6, VPS52, WNT2B, TMCO6, RABAC1, LGALS3BP, HMGCL, ARHGAP28, GDF11, ZNF613, RNF111, KNL1, P2RY10, LOXL1, IFI35, CYLC2, NBR1, SERPING1, DNAJC13, PLEKHF1,
NPR2, RABGGTA, HTR2C, ADAM3A, SH3BP4, AMACR, PSME1, METTL25B, ASCC3, RPAP1, NDE1, HDAC9, TBL1X, PGAP4, BAZ2A, CDC16, TCEAL4, FLT3LG, GBP2, TAX1BP3, PFKM, SMC1A, HSD17B1, ECH1, PPP2R2B,
LGALS14, UPK3B, AHNAK2, ORAI3, DDX4, BHLHE41, EXOSC1, OSR2, ZNF415, COL7A1, XPC, IL12B, PAFAH1B3, SOX12, DPP4, LAMA4, AHNAK, RASSF9, RASL12, CRYBG1, IFT140, UBXN1, COL16A1, GAPDHS, GLI3,
TNFSF11, CLDN16, TMPRSS15, RLN1, GLT8D1, ACP3, ADAR, ARL4D, NLRX1, SEMA3C, TTLL5, REC8, TP53BP1, AMIGO2, ATP6V0E1, C1QTNF3, APH1B, RALB, EXOC6B, DYNC2H1, IRF1, PER3, SLC35E2B, ITPR2, ERBB3,
SEMA3D, NELFE, CTSL, LDB1, ZBTB3, RLN2, IGF1R, NECTIN3, MME, LRFN3, PLEKHA5, SETDB1, TCF12, APEH, VPS39, MFGE8, MTMR3, ELF4, HSPB3, CC2D1A, SZT2, CCN6, SMARCA4, SOX13, DAG1,
TMEM258, NELFA, TECPR2, SHOX2, VWA1, FANCE, ACKR4, TCP11, EMC2, P3H1, THSD4, TMEM94, PLPPR4, MICU1, ZNF217, TMEM109, SLCO3A1, CD226, MBOAT2, KCNH6, CDKN2A, DDX17, RGS20, DLX4, FMNL1,
ARAP1, ACAA2, IGSF3, TNNT1, PBX2P1, BABAM2, CRYBG2, FAM168A, CTDSP1, CDC14A, IK, TMEM35A, ERBB4, SUGP2, ZMYND8, CLEC2D, BNC2, CHD3, MYO10, ZPBP, FBXL7, TRAPPC11

Decreased expression (203):
RPIA SPRING1 HHEX LZTFL1 NIP7 ARPC5L YRDC ODC1 MSRA GABRD SUB1 CCDC15 USPL1 RNF138 RETN PRPS1 DEFA4 MS4A3 HAT1 DDAH1 MAK16 CAMP ATP2B3 TGFA BPI
RGS6 LGMN AKIRIN1 MAPK10 GRIN2C SLC17A5 ACSM5 KCTD20 MTPAP BMP8A MIS12 SERPINB8 CHORDC1 E2F6 MAX NUFIP1 GSPT1 DDX18 RNASE3 POLR2C XPNPEP3 GAL HOXA5 GPR52 TRAF6
NMB SNORA21 APOC2 FERMT2 DHDDS ADAT1 PRG2 PAXBP1 RNASE6 CA5A SLA FCGRT PTP4A1 NTRK2 MREG EIF2AK3 CACYBP TMEM183A CA8 UBE2N KRT9 AGO3 ASNSD1 MCTP1 ANKRD49
DCP1A SRSF6 MPO CLN8 CERT1 LONRF3 ICOSLG HCCS SMC6 CCL14 ADGRA3 NEUROD6 PIP5K1A IKZF5 TXLNG CEACAM8 ETV1 PDSS1 ATF6 PNO1 TRMT2B TPD52L2 CD83 SAA4 PTRH2
MS4A6A COQ10B BMX MAGOH GGA2 POLE3 NGDN RNASE2 PNP ACKR5 EMC8 PROZ GPR50 POLR1F GPRC5D CPE SLC12A3 AMD1 GPD1 KPNA6 HPD AHSA1 CCDC59 NEURL1 UTP3
STX12 CD9 TFAM SPHK1 ZNF669 TNFSF18 STMN4 TMEM243 CALU CCNJ TIMM8A INPP5J ITIH2 MTMR12 PLOD2 FOLR2 SULT1A1 RBM25 ZC3H15 TAAR3P GPR12 CD28 ZBTB35 SDC2 RLIG1
MED17 TIPRL AGT RMC1 CCT8 GFAP SHTN1 RPS6KB1 C1orf54 SRPRB TDG ELOA FBP1 AAK1 SLC2A9 CTSG TM6SF1 RAB31 DNAJC9 TRA2A PHYHIP ADRB3 ADORA3 RHPN1-AS1 THAP1
GRIN1 SNAPC1 DGCR5 REM1 OLA1 ELANE CRYAA AZU1 SLC7A6 CD163 AP1AR ASB7 TAGLN3 ZNF12 KCNQ3 USP39 BTBD1 GORASP2 SLC8A2 PLPBP DSCAM PSMC4 UAP1 SLC17A7 DUSP8
SGK2 GTPBP4 TFB2M
